Organism: Homo sapiens
Source: Enrichr library LINCS L1000 Chem Pert
Set type: genes differentially expressed after treatment with a drug or compound
Resource: https://clue.io/

Up-regulated or higher (25):
OR7C1, NRG1, ECEL1, AP1M2, CREBL2, LOX, LDB3, EPAS1, EPHA3, BCLAF1, PROS1, APOC1, ARHGAP26, KCNF1, AKIRIN2-AS1, ZNF287, CEP104, EFCAB11, AKR1A1, DYRK2, RABEPK, ZRSR2, ZPBP, EIF1AX, ASMTL

Down-regulated or lower (46):
- ABCD1 (ATP binding cassette subfamily D member 1)
- ACTN4 (actinin alpha 4)
- ADGRG3 (adhesion G protein-coupled receptor G3)
- AKAP13 (A-kinase anchoring protein 13)
- ALDOC (aldolase, fructose-bisphosphate C)
- ATF4 (activating transcription factor 4)
- ATP2A3 (ATPase sarcoplasmic/endoplasmic reticulum Ca2+ transporting 3)
- BCL6 (BCL6 transcription repressor)
- CD3G (CD3 gamma subunit of T-cell receptor complex)
- CD58 (CD58 molecule)
- CD7 (CD7 molecule)
- CDK4 (cyclin dependent kinase 4)
- CENPN (centromere protein N)
- CES3 (carboxylesterase 3)
- CLTC (clathrin heavy chain)
- CMA1 (chymase 1)
- CNOT3 (CCR4-NOT transcription complex subunit 3)
- CNOT4 (CCR4-NOT transcription complex subunit 4)
- CNOT8 (CCR4-NOT transcription complex subunit 8)
- CYP1A1 (cytochrome P450 family 1 subfamily A member 1)
- DENND3 (DENN domain containing 3)
- DPT (dermatopontin)
- DSP (desmoplakin)
- DUSP3 (dual specificity phosphatase 3)
- ELK4 (ETS transcription factor ELK4)
- ELOVL6 (ELOVL fatty acid elongase 6)
- FGF21 (fibroblast growth factor 21)
- FN1 (fibronectin 1)
- FUBP1 (far upstream element binding protein 1)
- GNPAT (glyceronephosphate O-acyltransferase)
- GRB10 (growth factor receptor bound protein 10)
- HUS1 (HUS1 checkpoint clamp component)
- IGHM (immunoglobulin heavy constant mu)
- IPO13 (importin 13)
- LRRC41 (leucine rich repeat containing 41)
- LSR (lipolysis stimulated lipoprotein receptor)
- MTCL1 (microtubule crosslinking factor 1)
- MYL9 (myosin light chain 9)
- PIN1 (peptidylprolyl cis/trans isomerase, NIMA-interacting 1)
- RALA (RAS like proto-oncogene A)
- RSRP1 (arginine and serine rich protein 1)
- TAOK2 (TAO kinase 2)
- TM9SF3 (transmembrane 9 superfamily member 3)
- TOPBP1 (DNA topoisomerase II binding protein 1)
- WASF3 (WASP family member 3)
- WIPF2 (WAS/WASL interacting protein family member 2)

Gene list: CPC006 MCF7 24H-BRD-K37865504-10.0
